Organism: Homo sapiens
Source: Enrichr library RNAseq Automatic GEO Signatures Human
Set type: genes differentially expressed between conditions of a GEO RNA-seq study

Up-regulated or higher (250):
AC004057.1, AC007192.4, AC010970.2, AC090094.1, AC127070.1, ALDOA, ANAPC11, APRT, ARL2, ARL6IP4, ATAD2, ATP5F1D, ATP5IF1, ATP5MC1, ATP6V0B, ATP6V1F, BDP1, BSG, BZW1P2, C12orf57, CCDC117, CCDC124, CCDC167, CDKN2A, CHCHD10,
CHCHD2, CIAO2B, CIB1, CKB, COX4I1, COX5B, COX6B1, COX6C, COX7A2, COX7C, COX8A, CTBP1, CYC1, DAD1, DDT, DDX3X, DHFRP1, DHPS, DNAAF5, DNPH1, EBP, EDF1, EEF1A1, EEF1B2, EIF3CL,
EIF3G, EIF6, ELOB, ENO1, ETFB, EXO1, FAM50A, FANCI, FAU, FBXW5, FEN1, FIS1, FMC1-LUC7L2, FTL, GAL, GALNT11, GAPDH, GINM1, GP1BB, GPX1, GRHPR, GSTP1, GTF2F1, GUK1, H2AC18,
H3P6, HERC3, HSPA1B, HSPA5, HSPA6, IDH2, IGFBP2, IMMT, IRS4, KCNQ2, KDM3B, KMT2C, KRT8, LAMTOR4, LSM12P1, LSM7, MAGED2, MDH2, MEA1, MED1, MIF, MRPL23, MRPL37, MRPL55, MRPS12,
MRPS24, MRPS26, MTX1, MYL6B, MZT2A, MZT2B, NAA10, NAA38, NACA, NDUFA11, NDUFA13, NDUFA2, NDUFB10, NDUFB11, NDUFB7, NDUFS8, NENF, NME2, NME3, NOC2L, NUBP2, NXT1, OXLD1, P4HB, PANK4,
PCDH1, PDIA4, PEMT, PGM1, PHPT1, PKM, PLXNB2, PNN, POMT1, POP7, PSMB3, PSMD4, PYCR2, PYGL, RABAC1, RAC3, RBBP7, RBM39, REXO4, ROMO1, RP11-449H3.3, RP11-466H18.1, RP11-641D5.1, RPL10, RPL11,
RPL12, RPL13, RPL13A, RPL14, RPL17, RPL18, RPL18A, RPL19, RPL23, RPL24, RPL27, RPL27A, RPL28, RPL3, RPL31, RPL32, RPL35, RPL35A, RPL36, RPL37A, RPL38, RPL41, RPL7, RPL7A, RPL8,
RPL9, RPLP0, RPLP1, RPLP2, RPS10, RPS11, RPS12, RPS13, RPS14, RPS15, RPS16, RPS17, RPS18, RPS19, RPS19BP1, RPS2, RPS20, RPS21, RPS24, RPS25, RPS27, RPS27A, RPS28, RPS28P7, RPS29,
RPS5, RPS6, RPS8, RPS9, RPSA, RPSA2, RTCB, SEM1, SERF2, SIN3A, SIVA1, SLC2A3P1, SMG1P1, SNRPA1, SNRPD2, SPECC1L-ADORA2A, SPTAN1, SSR4, TBL3, TECRP1, TEX264, TMEM129, TMEM208, TMEM258, TMSB10,
TOMM7, TPGS1, TPP2, TPR, TRAP1, TRAPPC5, TSPAN7, TSPO, TUBA1C, TXN, UBA52, UBB, UBC, UBE2C, UBL5, UBN1, UQCR10, UQCR11, UQCRQ, UTP11, VPS28, WASHC5, YDJC, ZFTRAF1, ZNF593

Down-regulated or lower (250):
POLR2M, IGFBP5, PNRC1, KLHL23, DYNC1I2, RBFOX2, PPP3R1, NUDT4, MCL1, RHEBP1, SRSF1, HSPA13, GAR1, NACC1, RSL24D1, RAC1P2, ZYX, MAPK1, XPO1, DPY19L4, TMEM41B, SIKE1, MTPN, GOLT1B, UBE2K,
CDC50A, H2AC19, RCN2, PHF10, VMA21, PDE11A, THAP5, PCGF6, MAP9, MMGT1, RBBP9, TRIM59, PAWR, PABIR2, RAB14, RPL17-C18orf32, DNAJB11, KCTD20, INPPL1, RMND5A, ATP11C, WIPF2, REPIN1, SEPTIN7, UBE2D3,
ASPNAT, TCEA1, DIMT1, GNG10, TRIM25, SLC7A11, CCNI, TMED7, ELOVL5, ARPP19, DENR, ZNF623, KIRREL1, FAM8A1, SRP9, COPS2, ZYG11B, FUS, LRPPRC, SF3B4, KMT2B, NDUFA5, CDC42EP1, IREB2, BZW1,
RAB18, UBE2E1, PIK3R2, ARID3A, MT-ND5, SREK1IP1, PPP4R2, CABLES1, MT-ATP8, E2F2, NDFIP2, LRRC58, SCAMP1, ARFIP1, DR1, SEPTIN9, SMAD4, GNA13, AL513122.2, CPSF6, TMEM167A, SAMD4B, ETNK1, YWHAZ, MCCC2,
MTHFD2, PCNP, SSBP4, MZT1, CYP4V2, GNG12, SKA2, CAMTA2, MOB1A, ARL5B, SMARCC1, TOMM70, C6orf62, UBE2G1, MAPK1IP1L, CLIC4, SCAF1, TMEM33, CLCN7, RNF44, LRRC8D, ARL8B, TECR, UBAP2, EIF1AX,
RPS26, ARF3, DNAJC10, PPP1CB, ZNF552, PTPN14, POLR2A, USP19, ATXN2L, TMED5, APPBP2, HIF1AN, FAM3C, KRAS, PSMG1, GNAQ, MOB4, SPTSSA, AGPAT1, FAM157A, H3-3A, PSME3, IGF2BP1, FAM117A, PTGES3,
TM9SF2, GANAB, DLGAP4, SLC38A2, API5, DYNLT3, NAA50, MLXIP, PRELID3B, SYNCRIP, MT-ND2, BRI3BP, MTND2P28, RFK, RAP2C, BMI1, DESI2, CISD2, C4orf46, OLA1, PNRC2, ATP6V0A1, BMPR1A, SLC1A5, STRADB,
HDAC2, SRCAP, HNRNPA3, RP11-146B14.1, SFPQ, MRPL42, LYPLA1, GMFB, DDX21, SCOC, CORO7-PAM16, LARP1, ATXN7L3, MT-ND4, TMEM123, MTDH, SLC25A23, KHSRP, VEZF1, TRUB1, TMEM170B, ABCE1, VAMP4, LNX2, RGP1,
ESRRA, SESN2, ACBD4, FBXO28, CYCS, HS2ST1, PSAT1, CBX6, PROSER1, CTD-2545G14.7, SRSF10, ERF, TWF1, TTLL12, PYURF, MAZ, PSMG2, PHF8, SLC7A1, G2E3, MT-CO3, BTBD1, CAV2, ATN1, H1-0,
MRTFA, SERBP1, SMIM10L2A, CSE1L, USP22, PELP1, WASF2, EPB41L5, AMOT, SV2A, XPO5, MT-CO1, TRA2B, CDC42, SARAF, CANX, EIF3J, MT-ND4L, VAMP2, POU2F1, LAPTM4A, MT-CYB, FGF23, RNF138, TM9SF3

Gene set: Comparative Cas9 Activators Species GSE80611 1
Study: GSE80611
